# GSE205070_1_v_7_mertk_mouse

Organism: Mus musculus (genes given as human orthologs)
Source: Harmonizome dataset RummaGEO Gene Perturbation Signatures
Set type: gene perturbation
Association: gene-gene perturbation associations by differential expression of genes across RNA-seq samples from NCBI GEO
Measurement: gene expression by RNA-seq

bmdm c57bl/6 biol rep bmdms strain c57bl/6j immune wildtype macrophage differentiation vs bmdm mertkov2 biol rep bmdms strain c57bl/6j immune mertk knockout version 2 macrophage differentiation (RummaGEO, )

Increased expression (34):
ATP6V1G2 BEND3 CD27 CLASRP CORIN DIP2C DKK1 DUSP4 ETV3 FNIP2 FOXP2 GDI1 GPR37 GRAMD1B KDM4A KHDRBS1 LENG8 MOCS1 NNT OR6S1 P4HA3 PADI4 PNISR PRKAB1 PTCH2
RASGEF1B SERPINA10 SH2B3 SLC20A1 SLC38A12 SLC9A8 SMAD9 SMURF1 UBOX5

Decreased expression (31):
HSP90B1, CCNT1, PPP1R35, HSPA5, CANX, IDE, METRN, PDIA6, CEBPG, PCNA, ADRB2, ARL6IP1, UHRF2, CRIP2, RBM25, CHCHD2, MAGEE1, TACR1, FBXL19, PGK1, FOSB, GDF3, CCDC117, JUN, CBX8,
FOS, DUSP1, CDKN1B, IER5, MRPL45, IGF2BP3

Study: GSE205070
Link: https://rummageo.com/term-search?q=GSE205070
